Organism: Homo sapiens
Source: Enrichr library RNAseq Automatic GEO Signatures Human
Set type: genes differentially expressed between conditions of a GEO RNA-seq study

Up-regulated or higher (250):
A2ML1 ABCA12 ABCA3 AC145212.2 ACKR3 ACP5 ADAM23 ADGRF4 AKR1C3 ALDH1A1 ALDH1A3 ANK3 AP3B2 ARHGEF37 ARMCX1 ATAT1 ATL1 ATP10B ATP12A ATP13A4 BARX2 BBOX1 BPGM BTG2 C1orf74
C6orf15 CALHM5 CALML5 CASZ1 CCDC120 CCDC149 CCDC3 CCL28 CCND2 CD24 CD74 CDC42BPG CDH1 CDH3 CDHR1 CDKN1A CDSN CEACAM1 CELF2 CERS3 CFB CFI CHRM3 CLDN1 CLDN4
CLDN7 CLDN8 COL22A1 COMP CPE CPNE4 CRABP2 CRCT1 CST6 CTSH CWH43 CXADR CXCL16 CYB561 CYB5R2 CYBA CYFIP2 CYP24A1 DAPP1 DBNDD1 DDR1 DEFB1 DEFB4A DENND1C DIP2C
DOCK8 DSC1 DSC2 DSG1 EDAR EEIG1 ENPP4 EPCAM EPDR1 EPHA4 EPHB2 EPPK1 EPS8L1 ESRP1 FGFR2 FOXC1 FOXL2 FXYD3 FYB1 FZD3 GATA3 GCNT3 GJB6 GPC4 GPNMB
GPRC5A GPX2 GRHL1 GRHL2 GRHL3 GUCY1A1 HBEGF HENMT1 HEPH HEPHL1 HERC6 HES2 HOMER2 HOXA10 HSPB8 ID4 IGFBP2 IGFBP3 IGFL3 IL17RD IL36G INAVA INPP5D IRF6 ITGB6
ITM2A IVL KCNK15 KLK10 KLK5 KLK6 KLK7 KRT19 KRT23 KRT6B KRT80 LAD1 LARGE1 LARGE2 LAYN LCN2 LGALS7B LIF LINGO2 LLNLR-285B5.1 LRATD2 LRRN1 LY6G6C MAB21L4 MACC1
MAL2 MALL MAP7 MARVELD3 MELTF MFSD6 MISP MMP10 MMP12 MMP20 MMP7 MPP7 MPZL3 MTMR1 MX1 MYO5B NDN NDRG4 NSG1 NTN1 NWD1 NYNRIN OAS1 OCLN PAMR1
PDGFB PEG3 PERP PGLYRP3 PGR PI3 PIGR PLAT PLEKHG1 PNLIPRP3 PROM1 PRRG4 PRSS8 QPCT RAB25 RARRES1 RASSF10 RASSF6 RHCG RNASE1 S100A14 S100A7A SAMD12 SCNN1G SERPINA3
SERPINB13 SERPINB4 SERPING1 SESN3 SGPP2 SIK1 SLC12A7 SLC16A4 SLC1A6 SLC34A2 SLC5A1 SOSTDC1 SOWAHB SPATC1L SPINK5 SPINT1 SPRR1B SPRR2D SPRR2E SSPN ST14 ST6GALNAC2 STOX2 STRA6 SYT1
TCHHL1 TCN1 TIMP3 TINAGL1 TJP3 TLR2 TMPRSS11E TMPRSS4 TNFAIP2 TPD52L1 TRIM29 TRPM2 TSPAN1 TTC22 TTC9 VNN2 VWA1 WFDC2 WNT10A WNT6 WNT9A XG ZDHHC4 ZNF502 ZNF518B

Down-regulated or lower (250):
GAS1, C10orf90, FPR1, KIF23, MGAT5B, DSEL, CDC25B, PI4KAP1, KIF20A, HJURP, ITGA10, ACKR1, SNAP25, RRM2, EPOR, PHF19, CDC6, INSIG1, DLG4, NUF2, HMGB2, CCNB1, BCHE, CDCA8, NREP,
EVI2A, CDK15, ERCC6L, FANCG, RAD51AP1, MCM7, SGO2, LUM, C1S, SLC2A3, UHRF1, FHL1, CDH24, TYMS, SH3RF3, ATP8B3, PABPC1L, PLK1, TMEM97, PDE7B, TM4SF19, SFRP2, CCNA2, TSC22D3, MRNIP,
MCM3, HROB, LIX1L, CSF1, ITGB2, AMPH, CEP55, CHN1, NCAPG, SEPTIN4, TNS2, ANXA6, CCBE1, KIFC1, EXO1, RGS7, ENPP1, TICRR, DLGAP5, CDCA5, DCN, MMP19, MTCO1P12, SYDE1, DNER,
RASA3, CDC45, PTGS1, SV2A, SACK1D, PLXND1, CHST1, CDCA7L, RFTN1, SPAG5, KCNMA1, RTN4RL1, AK5, CYP27B1, TPX2, SGO1, CMKLR1, FOXF1, ICAM5, FHOD1, ALDH3B1, DEPDC1, THY1, SIX2, TONSL,
SAPCD2, COL3A1, LPAR1, MPP1, GNB3, CPZ, CD99L2, MARCHF4, ASF1B, HSD11B1, ST3GAL3, SLAMF8, FLI1, C1R, CCN4, PECAM1, FBLN5, HEY1, CDT1, SCG2, AC138969.4, ELFN2, JPH2, AHSA2P, CREB3L1,
XRCC3, TRAC, MCM6, FBXO17, PCSK9, FGFR1, SLC22A4, TROAP, RP11-315D16.2, ENO2, TRIP13, RTN1, PBK, PILRB, DPF3, COL5A3, DEPDC1B, SKA3, ATG16L2, CCNB2, DHFR, RP11-5A19.5, BGN, CDCA2, SNAI1,
MLPH, SUSD2, TMEM156, RUMY3, DDX11, ACO1, PRSS23, FZD2, WDR76, MCM5, PRR16, TMEM200B, STMN1, RNF112, KIF4A, LMNB2, FOXM1, NPIPB5, PPARG, RPLP0P2, CDC20, RAD54L, SHCBP1, COL1A1, STAC2,
TOX2, LOC102724560, MCM4, PSIP1, FOSL1, CCDC102B, TMEFF2, GIGYF1, LOXL1, FOXG1, CCNF, ZCCHC24, KIF15, CENPO, KIF18B, TWIST1, MELK, NRM, NTNG1, MAP3K14, TFPI, PIF1, NEK2, LMNB1, ORC1,
CNRIP1, TMEM145, AGTR1, BUB1B, FANCA, FOXL1, DNAJC22, RUNX2, KIF2C, GREM1, EME1, PID1, TCF19, NCAPH, SRGN, DENND2A, HTRA1, GTSE1, TNFAIP6, MAD2L1, TMEM163, FANCI, AURKA, CDK1, IL24,
CENPF, C21orf58, BIRC5, AC004231.7, PDGFRB, HHIP, FOXA2, RSRP1, SOCS3, PRIM1, BUB1, VCAM1, PTX3, SPDL1, KIF11, NDC80, CADM3, ST3GAL2, PTPRN, KCTD14, PRR5L, ZWINT, PRC1, MYBL2, WDR62

Gene list: Immortalized Breast Luminal Enriched GSE108541 5
Study: GSE108541
